Set: BNIP1
Species: Homo sapiens
Database: Harmonizome dataset CM4AI KOLF21J CRISPRi Gene Perturbation Atlas
Description: BCL2/adenovirus E1B 19kDa interacting protein 1. This gene is a member of the BCL2/adenovirus E1B 19 kd-interacting protein (BNIP) family. It interacts with the E1B 19 kDa protein, which protects cells from virally-induced cell death. The encoded protein also interacts with E1B 19 kDa-like sequences of BCL2, another apoptotic protector. In addition, this protein is involved in vesicle transport into the endoplasmic reticulum. Alternative splicing of this gene results in four protein products with identical N- and C-termini. [provided by RefSeq, Mar 2011] (NCBI Entrez Gene Database, 662)
Set type: gene perturbation
Association: gene-gene perturbation associations by differential expression of gene A following perturbation of gene B
Measurement: gene expression by RNA-seq

Increased expression (291):
CIITA, GMNC, BDKRB2, ACSL6, TMPRSS6, CPLX1, KISS1R, HEY1, LDHC, CSNK2A3, ITIH2, EVPL, PCGF1, SPATA22, NAGS, CC2D2B, ADAD2, VAMP5, SFTPD, GATA2, LCN10, GLRA3, RAB24, CA10, ARMCX5-GPRASP2,
NR4A3, DDX53, BTBD16, ALX4, CAPN6, KCNK16, MMP13, MMP12, GREM2, NELL1, C22orf23, GABRG1, KCNH6, SPN, NT5E, DKK2, PRSS22, PODN, SNAI1, MICA, FXYD3, MMRN2, LKAAEAR1, IQSEC3, CLEC2L,
IRX3, PSTPIP1, GRAMD4, ATP6V1G2, CATSPER3, SCARA5, COL7A1, INHBC, NOTO, GRHL1, FAM167A, CILP2, PROKR1, ZNF491, SLC26A7, PLCG1, COX7A1, CAPN14, ARHGAP9, OLAH, IL31RA, PIK3C3, NHLRC1, AMBP, ERVFRD-1,
TFPI, TNFSF13B, PCDHA7, PCDHA1, CD1D, ANKRD22, NANOS3, GJB2, GJB3, UCP1, C3, DSG3, SLC16A6, PNPLA1, CD300A, CEP295NL, WDR93, TUBA4B, TMEM100, SH2D6, BTC, ADRB2, L1TD1, PCDHB6, BTLA,
SSTR1, RUNDC3A, RUNDC3B, UPB1, SYNPO2L, PCDHGB3, UCN2, APOL6, PCDHGA5, LOC122526780, SLC31A2, RHBDL1, PTH2R, CRISPLD2, MOB3C, CHIT1, MESP1, EPHA5, SCNN1D, LOC124906010, KLK13, KLK11, TGFB1I1, PCDHGA3, APBB1IP,
H4C13, LMOD3, P2RY12, TEKT3, COL17A1, PPP1R14C, CFAP90, THBD, SMIM45, SIGLEC15, SPHKAP, CDH17, EXD1, SERPINB5, MRGPRF, BHMT, MEIS2, PCDH20, CATSPERT, TEX29, SLC17A7, PDK4, SEZ6L, TYR, SPMIP11,
NBPF20, PRSS33, CTSO, ATP10B, ADGRD2, SLC22A31, SPMIP9, LHX8, CSF1R, CFAP126, LGALS14, LY6G6D, LAYN, GBP4, CCN5, NBPF8, P2RX7, OR9Q1, PCDHGB6, PCDHGB7, FNDC1, SLA2, PLAAT2, LCT, DNAJC28,
TEDC1, NTSR1, JUN, USP31, PXT1, PPEF2, SLITRK3, SP100, NUTM2E, CARD9, C5AR2, TMIGD2, TOMM40, AQP5, ZNF548, ELOA2, CFAP141, MRAP, TDRD12, CCDC74B, SPINK9, CDH15, SNX31, SV2C, TAFA1,
BPI, KLHL6, GPR137C, L1CAM, APOLD1, IRAG1, RHBDF1, EPDR1, RNF38, UROS, ING5, DUSP23, ZFP28, AVEN, NAT1, PCDHA6, ICOSLG, SRCAP, F12, STBD1, RALGAPA1, NRXN1, ZFAND6, TXNDC16, GPKOW,
SLC30A1, UGP2, CSNK1G1, RAMP2, DERA, AGFG1, CNTNAP2, CHST7, POMT2, LRCH2, KRABD4, HNRNPA2B1, TRIT1, G3BP2, RTTN, CCSER2, ZC2HC1A, DET1, PHLPP1, CEP135, DENND5B, UXS1, ACAA1, PRKACB, NCOA3,
LHFPL5, TOM1L1, COL24A1, TMEM106B, MSL1, UBP1, TTC28, INO80E, DNAJC24, NPEPPS, ZMYND11, DLD, MED19, NUCB1, MSH2, ITGA5, XG, TAS2R20, CHST13, SLC4A3, MAPK8IP2, PRR14, TMEM200C, TFDP1, PRPF40A,
ERVH48-1, BET1, GCSH, EHMT1, RFTN2, HECW2, PDIA5, SPAG7, DCDC2C, PMVK, GNL3, IL27RA, MTA2, APLP1, SDHAF3, KIAA2013

Decreased expression (126):
SCML1, GUCY2C, DHODH, ZNF135, CAMK2N1, HRAS, DUSP2, TSC2, HSPA4L, ADCY6, SARS2, CENPB, STX10, ADAMTS12, DNAJB2, ATP4A, ATP5F1E, ZBTB9, ALDOA, STEAP3, PPAT, SRPRB, PLAUR, HYPK, FAM131B,
CACNA1H, USP50, RGPD1, DGKZ, MINDY1, RRAS, PZP, HYAL1, PCDHGA9, ZNF527, NBPF10, POP1, MCMDC2, MYOCD, CLDN23, PPP1R42, TRIM69, TP73, EXO5, FAM24B, SLC16A13, SERPINE1, ZNF888, PTGR3, MTO1,
IQCN, CEBPA, PAMR1, GAGE10, HHAT, JMJD7, MAPK15, UGT3A1, APBA3, FRS3, FUT1, MDGA1, LSMEM2, VIPR1, PYGO1, MXRA5, OCA2, ATP6V1A, OSBPL8, ATXN3, SETD4, ABCF3, UGCG, GMDS, SDK2,
CENPN, THAP6, TENT5B, NFKBIZ, TMEM92, NAGK, L3MBTL3, ZNF48, PTDSS2, SCN1A, FAM110A, KANTR, PSME3IP1, CALB1, ZNF461, ANKRD42, CACNG7, FBXL3, P4HA3, CAB39, PHRF1, NCK1, ZNF559, TPRA1, ENO4,
TUBGCP6, MED12, STAG2, QPCTL, KIF26A, FRMPD4, SNX21, MECOM, CDC50B, SAP130, BTBD6, MLKL, PJVK, FMO4, GRIK3, CEACAM1, POLR2C, TBCK, TYW1, SLC24A1, SLC18A2, TTI1, AGO1, PNPLA3, CRY1,
CDK6
